Gene list: Thymol_LS 180
Species: Homo sapiens
Database: Harmonizome dataset Tahoe Therapeutics Tahoe 100M Perturbation Atlas
Description: Thymol perturbation in LS 180 cell line (Tahoe Therapeutics)
Set type: drug perturbation
Association: gene-drug perturbation associations by differential expression of gene following drug perturbation
Measurement: gene expression by RNA-seq

Increased expression (100):
HSP90B1, RPS6, HSP90AA1, MUC6, P4HA1, VEGFA, SLC12A2, TXNIP, GBE1, LDHA, ERO1A, ESYT2, MYO1E, FTH1, PHLDA1, CEACAM5, SPTBN1, P4HB, FAT1, PDIA3, ERC2, ENO1, BACE2, KTN1, PKM,
HSPD1, MUC5AC, HSP90AB1, NEBL, PPARG, RREB1, EGFR, NDRG1, AKAP9, AGAP1, CALR, DNM2, GLG1, FTL, HSPA8, ZNF292, TTC3, HMGA1, LMO7, SNX9, MXI1, PTPRR, PDIA6, KIF5B, CD55,
BAZ2B, EEF1A1, ALCAM, ETS2, PARD3B, TPM4, MUC5B, GFPT1, GOLGB1, KPNB1, SERBP1, GOLGA4, RPS6KA5, PNRC1, PLS1, IQGAP1, HIVEP2, ARFGEF3, BNIP3, ERRFI1, YWHAZ, GTF2IRD1, TPM3, PLCB1, SSR1,
DNAJC1, CADPS2, CDK13, DSPP, NT5C3A, ABHD2, BNIP3L, PTEN, RPS2, CCSER1, MLEC, CALM1, AKAP13, DDX60, SAMD5, VCAN, PLOD2, GAREM1, ATXN1, ANTXR2, JAK1, SLK, GPBP1, N4BP2L2, SMC4

Decreased expression (100):
- TMSB10 (thymosin beta 10)
- TPT1 (tumor protein, translationally-controlled 1)
- VCL (vinculin)
- MDM2 (MDM2 proto-oncogene)
- GPRC5A (G protein-coupled receptor class C group 5 member A)
- NPSR1 (neuropeptide S receptor 1)
- NALF1 (NALCN channel auxiliary factor 1)
- ACTN4 (actinin alpha 4)
- HSPA5 (heat shock protein family A (Hsp70) member 5)
- RPS24 (ribosomal protein S24)
- RPS21 (ribosomal protein S21)
- ACTG1 (actin gamma 1)
- TNFRSF10B (TNF receptor superfamily member 10b)
- SCD (stearoyl-CoA desaturase)
- HNRNPH1 (heterogeneous nuclear ribonucleoprotein H1)
- IER3 (immediate early response 3)
- RPL36 (ribosomal protein L36)
- TRA2A (transformer 2 alpha homolog)
- GRIN2B (glutamate ionotropic receptor NMDA type subunit 2B)
- PCDHB16 (protocadherin beta 16)
- SPON1 (spondin 1)
- MYH9 (myosin heavy chain 9)
- RPL32 (ribosomal protein L32)
- RBM39 (RNA binding motif protein 39)
- TMEM135 (transmembrane protein 135)
- S100P (S100 calcium binding protein P)
- NRN1 (neuritin 1)
- GPHN (gephyrin)
- WDR1 (WD repeat domain 1)
- FRMD5 (FERM domain containing 5)
- RPLP2 (ribosomal protein lateral stalk subunit P2)
- UQCRB (ubiquinol-cytochrome c reductase binding protein)
- S100A9 (S100 calcium binding protein A9)
- LAMB3 (laminin subunit beta 3)
- RPS27A (ribosomal protein S27a)
- LAMA4 (laminin subunit alpha 4)
- RPS3 (ribosomal protein S3)
- KDM3A (lysine demethylase 3A)
- RPS11 (ribosomal protein S11)
- KITLG (KIT ligand)
- MARCHF6 (membrane associated ring-CH-type finger 6)
- RPL36AL (ribosomal protein L36a like)
- PIGR (polymeric immunoglobulin receptor)
- MYL12B (myosin light chain 12B)
- DERA (deoxyribose-phosphate aldolase)
- WWC1 (WW and C2 domain containing 1)
- KRT18 (keratin 18)
- AHNAK (AHNAK nucleoprotein)
- ANXA2 (annexin A2)
- BCAT1 (branched chain amino acid transaminase 1)
- APBB2 (amyloid beta precursor protein binding family B member 2)
- PRAG1 (PEAK1 related, kinase-activating pseudokinase 1)
- TFF1 (trefoil factor 1)
- KRT8 (keratin 8)
- GADD45A (growth arrest and DNA damage inducible alpha)
- ATP5F1B (ATP synthase F1 subunit beta)
- GARS1 (glycyl-tRNA synthetase 1)
- SHROOM3 (shroom family member 3)
- MYO1D (myosin ID)
- STT3B (STT3 oligosaccharyltransferase complex catalytic subunit B)
- RPL9 (ribosomal protein L9)
- INSIG1 (insulin induced gene 1)
- DDX5 (DEAD-box helicase 5)
- S100A14 (S100 calcium binding protein A14)
- TFRC (transferrin receptor)
- RPL26 (ribosomal protein L26)
- CACNB2 (calcium voltage-gated channel auxiliary subunit beta 2)
- RRBP1 (ribosome binding protein 1)
- ATF4 (activating transcription factor 4)
- SLC7A11 (solute carrier family 7 member 11)
- EWSR1 (EWS RNA binding protein 1)
- RBM26 (RNA binding motif protein 26)
- SERPINB5 (serpin family B member 5)
- RBBP6 (RB binding protein 6, ubiquitin ligase)
- IFRD1 (interferon related developmental regulator 1)
- QSOX1 (quiescin sulfhydryl oxidase 1)
- LMNA (lamin A/C)
- NPM1 (nucleophosmin 1)
- EEF1B2 (eukaryotic translation elongation factor 1 beta 2)
- ETV6 (ETS variant transcription factor 6)
- PGK1 (phosphoglycerate kinase 1)
- TRIO (trio Rho guanine nucleotide exchange factor)
- THSD4 (thrombospondin type 1 domain containing 4)
- MYOF (myoferlin)
- SAR1A (secretion associated Ras related GTPase 1A)
- TM9SF3 (transmembrane 9 superfamily member 3)
- EMP1 (epithelial membrane protein 1)
- SLC6A14 (solute carrier family 6 member 14)
- GANAB (glucosidase II alpha subunit)
- IDH2 (isocitrate dehydrogenase (NADP(+)) 2)
- PLAUR (plasminogen activator, urokinase receptor)
- HNRNPC (heterogeneous nuclear ribonucleoprotein C)
- PDLIM5 (PDZ and LIM domain 5)
- GAPDH (glyceraldehyde-3-phosphate dehydrogenase)
- DIP2B (DIP2 acetate--CoA ligase B (putative))
- VWA8 (von Willebrand factor A domain containing 8)
- CDK6 (cyclin dependent kinase 6)
- FDFT1 (farnesyl-diphosphate farnesyltransferase 1)
- NAB1 (NGFI-A binding protein 1)
- GALNT1 (polypeptide N-acetylgalactosaminyltransferase 1)
